Organism: Homo sapiens
Source: Harmonizome dataset Tahoe Therapeutics Tahoe 100M Perturbation Atlas
Set type: drug perturbation
Association: gene-drug perturbation associations by differential expression of gene following drug perturbation
Measurement: gene expression by RNA-seq

Increased expression (100):
- RAD51B (RAD51 paralog B)
- TENM3 (teneurin transmembrane protein 3)
- SLIT2 (slit guidance ligand 2)
- ERBB4 (erb-b2 receptor tyrosine kinase 4)
- NPAS3 (neuronal PAS domain protein 3)
- NEBL (nebulette)
- RERE (arginine-glutamic acid dipeptide repeats)
- ZNF608 (zinc finger protein 608)
- UBR5 (ubiquitin protein ligase E3 component n-recognin 5)
- EEF2 (eukaryotic translation elongation factor 2)
- SMYD3 (SET and MYND domain containing 3)
- ATP11A (ATPase phospholipid transporting 11A)
- HNRNPA2B1 (heterogeneous nuclear ribonucleoprotein A2/B1)
- NR5A2 (nuclear receptor subfamily 5 group A member 2)
- TRIO (trio Rho guanine nucleotide exchange factor)
- IMMP2L (inner mitochondrial membrane peptidase subunit 2)
- ADGRG6 (adhesion G protein-coupled receptor G6)
- COL5A2 (collagen type V alpha 2 chain)
- LRBA (LPS responsive beige-like anchor protein)
- EIF4G2 (eukaryotic translation initiation factor 4 gamma 2)
- TTC28 (tetratricopeptide repeat domain 28)
- ERC1 (ELKS/RAB6-interacting/CAST family member 1)
- FAT1 (FAT atypical cadherin 1)
- PABPC1 (poly(A) binding protein cytoplasmic 1)
- SRRM2 (serine/arginine repetitive matrix 2)
- PTK2 (protein tyrosine kinase 2)
- UBR4 (ubiquitin protein ligase E3 component n-recognin 4)
- DENND1A (DENN domain containing 1A)
- AUTS2 (activator of transcription and developmental regulator AUTS2)
- MLLT10 (MLLT10 histone lysine methyltransferase DOT1L cofactor)
- FMNL2 (formin like 2)
- APBB2 (amyloid beta precursor protein binding family B member 2)
- USP9X (ubiquitin specific peptidase 9 X-linked)
- PFKFB3 (6-phosphofructo-2-kinase/fructose-2,6-biphosphatase 3)
- SOX5 (SRY-box transcription factor 5)
- NFIA (nuclear factor I A)
- ZNF292 (zinc finger protein 292)
- PARD3 (par-3 family cell polarity regulator)
- TOX (thymocyte selection associated high mobility group box)
- OSBPL10 (oxysterol binding protein like 10)
- RBFOX2 (RNA binding fox-1 homolog 2)
- SHROOM3 (shroom family member 3)
- KIAA1958 (KIAA1958)
- PDE4D (phosphodiesterase 4D)
- PCBP2 (poly(rC) binding protein 2)
- EGLN1 (egl-9 family hypoxia inducible factor 1)
- CELF2 (CUGBP Elav-like family member 2)
- VMP1 (vacuole membrane protein 1)
- TEAD1 (TEA domain transcription factor 1)
- CTNNA2 (catenin alpha 2)
- HSPA8 (heat shock protein family A (Hsp70) member 8)
- KMT2C (lysine methyltransferase 2C)
- RBPJ (recombination signal binding protein for immunoglobulin kappa J region)
- DST (dystonin)
- PUM1 (pumilio RNA binding family member 1)
- EXT1 (exostosin glycosyltransferase 1)
- GBE1 (1,4-alpha-glucan branching enzyme 1)
- SBF2 (SET binding factor 2)
- TRIP12 (thyroid hormone receptor interactor 12)
- ZFAND3 (zinc finger AN1-type containing 3)
- MACF1 (microtubule actin crosslinking factor 1)
- ARB2A (ARB2 cotranscriptional regulator A)
- EEF1A1 (eukaryotic translation elongation factor 1 alpha 1)
- CCNY (cyclin Y)
- DIDO1 (death inducer-obliterator 1)
- TBC1D32 (TBC1 domain family member 32)
- TPD52 (tumor protein D52)
- GPHN (gephyrin)
- HUWE1 (HECT, UBA and WWE domain containing E3 ubiquitin protein ligase 1)
- ARHGAP32 (Rho GTPase activating protein 32)
- MED13 (mediator complex subunit 13)
- GNPDA1 (glucosamine-6-phosphate deaminase 1)
- SYNCRIP (synaptotagmin binding cytoplasmic RNA interacting protein)
- ARIH1 (ariadne RBR E3 ubiquitin protein ligase 1)
- MLIP (muscular LMNA interacting protein)
- QKI (QKI, KH domain containing RNA binding)
- ADAR (adenosine deaminase RNA specific)
- NUP58 (nucleoporin 58)
- GYS1 (glycogen synthase 1)
- GRID2 (glutamate ionotropic receptor delta type subunit 2)
- NFAT5 (nuclear factor of activated T cells 5)
- UBE2E2 (ubiquitin conjugating enzyme E2 E2)
- HELZ (helicase with zinc finger)
- STAT1 (signal transducer and activator of transcription 1)
- TBL1X (transducin beta like 1 X-linked)
- CHD7 (chromodomain helicase DNA binding protein 7)
- BIRC6 (baculoviral IAP repeat containing 6)
- EFNA5 (ephrin A5)
- APP (amyloid beta precursor protein)
- HNRNPR (heterogeneous nuclear ribonucleoprotein R)
- WDFY3 (WD repeat and FYVE domain containing 3)
- RABGAP1L (RAB GTPase activating protein 1 like)
- PHLPP1 (PH domain and leucine rich repeat protein phosphatase 1)
- SPTBN1 (spectrin beta, non-erythrocytic 1)
- MEMO1 (mediator of cell motility 1)
- GAB2 (GRB2 associated binding protein 2)
- CASK (calcium/calmodulin dependent serine protein kinase)
- ENAH (ENAH actin regulator)
- P4HA1 (prolyl 4-hydroxylase subunit alpha 1)
- TAS2R14 (taste 2 receptor member 14)

Decreased expression (100):
- GAPDH (glyceraldehyde-3-phosphate dehydrogenase)
- PTMA (prothymosin alpha)
- RPLP1 (ribosomal protein lateral stalk subunit P1)
- TMSB10 (thymosin beta 10)
- RPS6 (ribosomal protein S6)
- RPS19 (ribosomal protein S19)
- RPL34 (ribosomal protein L34)
- RPS24 (ribosomal protein S24)
- RPL31 (ribosomal protein L31)
- IFI6 (interferon alpha inducible protein 6)
- HSP90AA1 (heat shock protein 90 alpha family class A member 1)
- RPL32 (ribosomal protein L32)
- RPL12 (ribosomal protein L12)
- HSPA5 (heat shock protein family A (Hsp70) member 5)
- MYL12A (myosin light chain 12A)
- RPS3 (ribosomal protein S3)
- RPL38 (ribosomal protein L38)
- RPL35A (ribosomal protein L35a)
- RPS13 (ribosomal protein S13)
- RPS21 (ribosomal protein S21)
- S100A9 (S100 calcium binding protein A9)
- ACTG1 (actin gamma 1)
- RPL23 (ribosomal protein L23)
- FTL (ferritin light chain)
- B2M (beta-2-microglobulin)
- RPL17-C18orf32 (RPL17-C18orf32 readthrough)
- EIF1 (eukaryotic translation initiation factor 1)
- ID3 (inhibitor of DNA binding 3)
- RPS23 (ribosomal protein S23)
- RPS29 (ribosomal protein S29)
- CBX3 (chromobox 3)
- RPS12 (ribosomal protein S12)
- TPT1 (tumor protein, translationally-controlled 1)
- RPS5 (ribosomal protein S5)
- RPS17 (ribosomal protein S17)
- SCD (stearoyl-CoA desaturase)
- TUBB (tubulin beta class I)
- RPL9 (ribosomal protein L9)
- MYL12B (myosin light chain 12B)
- HMGB1 (high mobility group box 1)
- LDHA (lactate dehydrogenase A)
- RPS8 (ribosomal protein S8)
- RPS25 (ribosomal protein S25)
- ALDH7A1 (aldehyde dehydrogenase 7 family member A1)
- RPS28 (ribosomal protein S28)
- RPLP2 (ribosomal protein lateral stalk subunit P2)
- VDAC1 (voltage dependent anion channel 1)
- RPL18 (ribosomal protein L18)
- GOLGA4 (golgin A4)
- RPS11 (ribosomal protein S11)
- RPS14 (ribosomal protein S14)
- YWHAB (tyrosine 3-monooxygenase/tryptophan 5-monooxygenase activation protein beta)
- GNAS (GNAS complex locus)
- RPLP0 (ribosomal protein lateral stalk subunit P0)
- RPL35 (ribosomal protein L35)
- ATP5F1E (ATP synthase F1 subunit epsilon)
- RPS20 (ribosomal protein S20)
- RPL7A (ribosomal protein L7a)
- RPS15 (ribosomal protein S15)
- RPL37A (ribosomal protein L37a)
- VIM (vimentin)
- RPL26 (ribosomal protein L26)
- GABARAPL2 (GABA type A receptor associated protein like 2)
- CALM2 (calmodulin 2)
- RPL19 (ribosomal protein L19)
- NUCKS1 (nuclear casein kinase and cyclin dependent kinase substrate 1)
- RPL30 (ribosomal protein L30)
- RPL7 (ribosomal protein L7)
- RPS16 (ribosomal protein S16)
- HMGB2 (high mobility group box 2)
- ANAPC5 (anaphase promoting complex subunit 5)
- VKORC1 (vitamin K epoxide reductase complex subunit 1)
- SOX4 (SRY-box transcription factor 4)
- ISG15 (ISG15 ubiquitin like modifier)
- WDR45B (WD repeat domain 45B)
- S100A10 (S100 calcium binding protein A10)
- PSMA7 (proteasome 20S subunit alpha 7)
- ZC3H15 (zinc finger CCCH-type containing 15)
- RNF145 (ring finger protein 145)
- RUNX1 (RUNX family transcription factor 1)
- SRP14 (signal recognition particle 14)
- RPL36 (ribosomal protein L36)
- RPL4 (ribosomal protein L4)
- RPL36A (ribosomal protein L36a)
- DDX18 (DEAD-box helicase 18)
- COX4I1 (cytochrome c oxidase subunit 4I1)
- SOX2 (SRY-box transcription factor 2)
- COX7B (cytochrome c oxidase subunit 7B)
- RPS4X (ribosomal protein S4 X-linked)
- RNF130 (ring finger protein 130)
- SLC25A3 (solute carrier family 25 member 3)
- DDX1 (DEAD-box helicase 1)
- LMAN1 (lectin, mannose binding 1)
- RPL36AL (ribosomal protein L36a like)
- UQCRQ (ubiquinol-cytochrome c reductase complex III subunit VII)
- CD55 (CD55 molecule (Cromer blood group))
- COXFA4 (cytochrome c oxidase associated subunit FA4)
- IBTK (inhibitor of Bruton tyrosine kinase)
- CSTB (cystatin B)
- HSPD1 (heat shock protein family D (Hsp60) member 1)

Gene set: Rucaparib (phosphate)_C-33 A
Rucaparib (phosphate) perturbation in C-33 A cell line (Tahoe Therapeutics)
